LJP006 MCF10A 3H-fostamatinib-10
Homo sapiens, Enrichr library LINCS L1000 Chem Pert

Set type: genes differentially expressed after treatment with a drug or compound
Resource: https://clue.io/

Up-regulated or higher (32):
- TCN1 (transcobalamin 1)
- FOS (Fos proto-oncogene, AP-1 transcription factor subunit)
- TMT1A (thiol methyltransferase 1A)
- SERPINA5 (serpin family A member 5)
- GREM1 (gremlin 1, DAN family BMP antagonist)
- AGR2 (anterior gradient 2, protein disulphide isomerase family member)
- IGHM (immunoglobulin heavy constant mu)
- SDC2 (syndecan 2)
- IGKC (immunoglobulin kappa constant)
- HOXA5 (homeobox A5)
- TRPS1 (transcriptional repressor GATA binding 1)
- TCF4 (transcription factor 4)
- COL5A2 (collagen type V alpha 2 chain)
- CXCL12 (C-X-C motif chemokine ligand 12)
- HSD17B11 (hydroxysteroid 17-beta dehydrogenase 11)
- RUNX1T1 (RUNX1 partner transcriptional co-repressor 1)
- SERPINA3 (serpin family A member 3)
- HLA-DPB1 (major histocompatibility complex, class II, DP beta 1)
- FOSB (FosB proto-oncogene, AP-1 transcription factor subunit)
- MFAP5 (microfibril associated protein 5)
- EGR1 (early growth response 1)
- OLFML3 (olfactomedin like 3)
- TFPI (tissue factor pathway inhibitor)
- H2BC21 (H2B clustered histone 21)
- OBSL1 (obscurin like cytoskeletal adaptor 1)
- GSN (gelsolin)
- XYLT1 (xylosyltransferase 1)
- ZMYND8 (zinc finger MYND-type containing 8)
- IGFBP2 (insulin like growth factor binding protein 2)
- UCHL1 (ubiquitin C-terminal hydrolase L1)
- TSC22D3 (TSC22 domain family member 3)
- VAV3 (vav guanine nucleotide exchange factor 3)

Down-regulated or lower (38):
ADRB2 AMD1 AQP3 C6orf62 CAB39 CAPN2 CAV1 CAV2 CCDC86 CCL20 CCND1 CX3CR1 EGFR EREG FOSL1 HMGCS1 HSPD1 IL1B KRT17 LGALS2 MMP7 MYC PLK2 PRNP RCBTB2
RIN2 RRS1 S100A7 SERPINB2 SLC16A3 SRSF7 STEAP1 TACSTD2 TES TOX3 TSPYL5 WNT5A YME1L1
